# CPC006 CL34 6H-hli 373-10.0

Organism: Homo sapiens
Source: Enrichr library LINCS L1000 Chem Pert
Set type: genes differentially expressed after treatment with a drug or compound
Resource: https://clue.io/

Up-regulated or higher (77):
PTPN22, CLOCK, ZKSCAN4, COPZ1, LILRB3, CDK10, GYG2, ITIH4, TAF1D, ATP6V0E1, MAPRE3, NSUN6, E2F3, PRPF18, ADCY9, WFDC8, AGER, AKAP13, HTR3A, ABCF2, IL16, COCH, KAT8, NOTCH2, ACO2,
ASRGL1, RAE1, APOBEC3A, GJB3, H4C3, TGM1, IL22RA1, ASGR2, LOX, BRCA2, OSBPL7, APOBEC3B, WSB1, NFKBIA, CALM1, ULK2, NPTN, HUS1, RIPOR1, SCYL3, MTCL1, C1orf56, KBTBD11, JUN, ADA,
ANK2, ERBB2, HAX1, CYP1A2, NRP1, ARHGAP26, RAB3GAP2, UCP3, ATN1, INO80B, P4HA2, RADX, KRIT1, TGM2, TM9SF1, WWC2, GTF2E1, TBC1D1, ATXN1, BIK, APOC4, CPNE3, HNRNPA3, CCND2, HBB,
MPP3, GLO1

Down-regulated or lower (137):
ABCA5, ABCA6, ABCF1, ADAM10, ADH5, AHNAK, AIP, AKR1C1, ALX3, AMDHD2, ANK1, ANKRA2, ANKRD55, ANO2, AP3S2, AQP1, ARHGAP28, ARHGAP35, ARID5B, ARPC2, ASMTL-AS1, ATG9A, ATXN7L1, AUP1, BBIP1,
BMP7, BNIP3L, BSPRY, C3, CA12, CA4, CANX, CARMIL1, CASP3, CCDC33, CCHCR1, CCN2, CCR9, CD86, CD8A, CDC40, CEACAM5, CENPC, CHIC2, CHRNA5, CHRNG, CLCA2, CLEC16A, COL8A1, COL9A2,
COMT, COPS8, CRB1, CREB3L1, CREBL2, CTNND1, CTRL, CTSD, CYLD, CYP27B1, DDIT4, DHRS2, DICER1, DNAI2, DNAJA3, DYNC2LI1, EDA2R, EED, EIF4A1, EIF4E2, EML3, FAM149B1, FKBP4, FOLR1, FOXC2,
GAPDH, GATA3, GFER, GGA3, GJB1, GNA11, GOSR1, GPX7, GYS1, H3C12, HACD3, HDAC6, HEBP1, HEMK1, HFE, HHEX, HLF, HLTF, HOXA11, HOXD10, HSPH1, ICAM1, ICAM3, IGHM, IQGAP1,
JMJD6, JPT2, KAT6A, KLHL21, KXD1, LAGE3, LIPA, MNAT1, NNT, NUS1P3, OGT, OSGIN1, OXA1L, PAPPA2, PHGDH, PLXNA1, PSMC6, PSMD2, PTPN6, RECK, RFC2, RPL18, SFN, SGCB, SH3BP5,
SIKE1, SLC25A14, SLC3A2, SMNDC1, SOX11, STAT3, STAT5B, TCERG1, TSPAN3, YRDC, ZNF586, ZNF768
